CPC009 HA1E 6H-daunorubicin hydrochloride-10.0
Homo sapiens, Enrichr library LINCS L1000 Chem Pert

Set type: genes differentially expressed after treatment with a drug or compound
Resource: https://clue.io/

Up-regulated or higher (57):
PNLIPRP2, GNAI3, ARHGDIA, CASP1, ATXN2L, NPFFR1, ZBTB24, IGFALS, WFDC8, YRDC, AKAP13, KIF22, PTPRF, CDK5RAP3, APOE, HNF4A, NR3C2, KCNJ12, TGFBR2, G3BP2, LAMC3, HNRNPA3, KIF15, PRAMEF11, JUN,
NFIL3, DNASE2, IL16, CPNE6, NRXN2, KAZN, NRIP3, NR3C1, ZNF493, KNOP1, ADRA1A, NUDT7, PHC1, DPY19L2P2, NRP1, ABHD2, CHCHD7, PGM1, IER3IP1, MAPRE3, NKAPD1, CIB2, ITSN1, WASHC3, DNPH1,
CYP1A2, ADAMTS8, NPAS1, MRPL24, PTPN22, L1CAM, PRPF18

Down-regulated or lower (135):
- AASS (aminoadipate-semialdehyde synthase)
- ABCD2 (ATP binding cassette subfamily D member 2)
- ACAA1 (acetyl-CoA acyltransferase 1)
- ADAM10 (ADAM metallopeptidase domain 10)
- ADAM11 (ADAM metallopeptidase domain 11)
- ADAM22 (ADAM metallopeptidase domain 22)
- ADAMTS2 (ADAM metallopeptidase with thrombospondin type 1 motif 2)
- ADH7 (alcohol dehydrogenase 7 (class IV), mu or sigma polypeptide)
- ALX3 (ALX homeobox 3)
- AMDHD2 (amidohydrolase domain containing 2)
- ANXA11 (annexin A11)
- ANXA5 (annexin A5)
- AP3S2 (adaptor related protein complex 3 subunit sigma 2)
- APRT (adenine phosphoribosyltransferase)
- AQP1 (aquaporin 1 (Colton blood group))
- ARHGAP25 (Rho GTPase activating protein 25)
- ARHGAP28 (Rho GTPase activating protein 28)
- ARHGAP35 (Rho GTPase activating protein 35)
- ARID3B (AT-rich interaction domain 3B)
- ARID5B (AT-rich interaction domain 5B)
- ARMC9 (armadillo repeat containing 9)
- ASMT (acetylserotonin O-methyltransferase)
- ASMTL-AS1 (ASMTL antisense RNA 1)
- ATP2B3 (ATPase plasma membrane Ca2+ transporting 3)
- ATP6V0E1 (ATPase H+ transporting V0 subunit e1)
- AUP1 (AUP1 lipid droplet regulating VLDL assembly factor)
- B4GALT3 (beta-1,4-galactosyltransferase 3)
- BABAM2 (BRISC and BRCA1 A complex member 2)
- BAP1 (BRCA1 associated deubiquitinase 1)
- BCLAF1 (BCL2 associated transcription factor 1)
- BCR (BCR activator of RhoGEF and GTPase)
- BNIP3L (BCL2 interacting protein 3 like)
- C11orf71 (chromosome 11 open reading frame 71)
- C3 (complement C3)
- CALM1 (calmodulin 1)
- CALU (calumenin)
- CARMIL1 (capping protein regulator and myosin 1 linker 1)
- CASP10 (caspase 10)
- CASP3 (caspase 3)
- CCHCR1 (coiled-coil alpha-helical rod protein 1)
- CCN2 (cellular communication network factor 2)
- CCND3 (cyclin D3)
- CD4 (CD4 molecule)
- CD6 (CD6 molecule)
- CD84 (CD84 molecule)
- CEP135 (centrosomal protein 135)
- CEP85 (centrosomal protein 85)
- CERS4 (ceramide synthase 4)
- CHD8 (chromodomain helicase DNA binding protein 8)
- CHI3L1 (chitinase 3 like 1)
- CHIC2 (cysteine rich hydrophobic domain 2)
- CHTOP (chromatin target of PRMT1)
- COA1 (cytochrome c oxidase assembly factor 1)
- COL10A1 (collagen type X alpha 1 chain)
- COL19A1 (collagen type XIX alpha 1 chain)
- COL9A2 (collagen type IX alpha 2 chain)
- COPS8 (COP9 signalosome subunit 8)
- CRB1 (crumbs cell polarity complex component 1)
- CTF1 (cardiotrophin 1)
- CTRL (chymotrypsin like)
- CYLD (CYLD lysine 63 deubiquitinase)
- CYP3A43 (cytochrome P450 family 3 subfamily A member 43)
- CYRIA (CYFIP related Rac1 interactor A)
- DDB2 (damage specific DNA binding protein 2)
- DDX19A (DEAD-box helicase 19A)
- DDX3X (DEAD-box helicase 3 X-linked)
- DEPDC5 (DEP domain containing 5, GATOR1 subcomplex subunit)
- DNAJA3 (DnaJ heat shock protein family (Hsp40) member A3)
- DR1 (down-regulator of transcription 1)
- DUS1L (dihydrouridine synthase 1 like)
- DYRK1B (dual specificity tyrosine phosphorylation regulated kinase 1B)
- EDNRB (endothelin receptor type B)
- EED (embryonic ectoderm development)
- EGFR (epidermal growth factor receptor)
- ELAC1 (elaC ribonuclease Z 1)
- EVL (Enah/Vasp-like)
- FBXL12 (F-box and leucine rich repeat protein 12)
- FCGBP (Fc gamma binding protein)
- FDFT1 (farnesyl-diphosphate farnesyltransferase 1)
- FGA (fibrinogen alpha chain)
- FGFR1 (fibroblast growth factor receptor 1)
- FN1 (fibronectin 1)
- FOXG1 (forkhead box G1)
- FXYD5 (FXYD domain containing ion transport regulator 5)
- GAPDH (glyceraldehyde-3-phosphate dehydrogenase)
- GATA3 (GATA binding protein 3)
- GJB1 (gap junction protein beta 1)
- GLP2R (glucagon like peptide 2 receptor)
- GNAS (GNAS complex locus)
- GTF2E2 (general transcription factor IIE subunit 2)
- HEG1 (heart development protein with EGF like domains 1)
- HEMK1 (HemK methyltransferase 1, mitochondrial release factors N(5)-glutamine)
- HROB (homologous recombination factor with OB-fold)
- ICAM1 (intercellular adhesion molecule 1)
- IKBKB (inhibitor of nuclear factor kappa B kinase subunit beta)
- JADE2 (jade family PHD finger 2)
- JMJD6 (jumonji domain containing 6, arginine demethylase and lysine hydroxylase)
- JPT2 (Jupiter microtubule associated homolog 2)
- KAT6A (lysine acetyltransferase 6A)
- KHDC4 (KH domain containing 4, pre-mRNA splicing factor)
- KIF14 (kinesin family member 14)
- KLHL21 (kelch like family member 21)
- LSM14A (LSM14A mRNA processing body assembly factor)
- LYRM1 (LYR motif containing 1)
- MAP2K5 (mitogen-activated protein kinase kinase 5)
- MAPKAPK2 (MAPK activated protein kinase 2)
- MNAT1 (MNAT1 component of CDK activating kinase)
- NNT (nicotinamide nucleotide transhydrogenase)
- NUS1P3 (NUS1 pseudogene 3)
- OPLAH (5-oxoprolinase, ATP-hydrolysing)
- OXA1L (OXA1L mitochondrial inner membrane insertase)
- PLSCR3 (phospholipid scramblase 3)
- PPP1R17 (protein phosphatase 1 regulatory subunit 17)
- PSMD9 (proteasome 26S subunit, non-ATPase 9)
- PTK2B (protein tyrosine kinase 2 beta)
- PTPN1 (protein tyrosine phosphatase non-receptor type 1)
- RAC2 (Rac family small GTPase 2)
- RAD51C (RAD51 paralog C)
- RALA (RAS like proto-oncogene A)
- RECK (reversion inducing cysteine rich protein with kazal motifs)
- RFC2 (replication factor C subunit 2)
- RHOV (ras homolog family member V)
- SH3BP5 (SH3 domain binding protein 5)
- SLC19A4P (solute carrier family 19 member 4, pseudogene)
- SMNDC1 (survival motor neuron domain containing 1)
- SORBS3 (sorbin and SH3 domain containing 3)
- STAT3 (signal transducer and activator of transcription 3)
- STUB1 (STIP1 homology and U-box containing protein 1)
- TCERG1 (transcription elongation regulator 1)
- TMCO1 (transmembrane and coiled-coil domains 1)
- TP53BP1 (tumor protein p53 binding protein 1)
- UBQLN2 (ubiquilin 2)
- WASHC5 (WASH complex subunit 5)
- YJU2 (YJU2 splicing factor homolog)
- ZNF586 (zinc finger protein 586)
